Organism: Homo sapiens
Source: Enrichr library LINCS L1000 Chem Pert
Set type: genes differentially expressed after treatment with a drug or compound
Resource: https://clue.io/

Up-regulated or higher (96):
- AASS (aminoadipate-semialdehyde synthase)
- ABI2 (abl interactor 2)
- ADCY2 (adenylate cyclase 2)
- ADCY9 (adenylate cyclase 9)
- ANKRD12 (ankyrin repeat domain 12)
- APOA1 (apolipoprotein A1)
- ARHGEF6 (Rac/Cdc42 guanine nucleotide exchange factor 6)
- ARID4B (AT-rich interaction domain 4B)
- ARPC2 (actin related protein 2/3 complex subunit 2)
- ASPN (asporin)
- ATF4 (activating transcription factor 4)
- ATG9A (autophagy related 9A)
- ATP2B2 (ATPase plasma membrane Ca2+ transporting 2)
- ATP2C1 (ATPase secretory pathway Ca2+ transporting 1)
- ATP6V0A2 (ATPase H+ transporting V0 subunit a2)
- ATP6V0E1 (ATPase H+ transporting V0 subunit e1)
- BRD3OS (BRD3 opposite strand)
- C2CD2L (C2CD2 like)
- CACNB2 (calcium voltage-gated channel auxiliary subunit beta 2)
- CALM1 (calmodulin 1)
- CASKIN2 (CASK interacting protein 2)
- CBLL1 (Cbl proto-oncogene like 1)
- CCHCR1 (coiled-coil alpha-helical rod protein 1)
- CCNC (cyclin C)
- CCND2 (cyclin D2)
- CD81 (CD81 molecule)
- CHML (CHM like Rab escort protein)
- CLCNKB (chloride voltage-gated channel Kb)
- CLN3 (CLN3 lysosomal/endosomal transmembrane protein, battenin)
- CMAS (cytidine monophosphate N-acetylneuraminic acid synthetase)
- COPS7B (COP9 signalosome subunit 7B)
- COPS8 (COP9 signalosome subunit 8)
- COPZ2 (coat protein complex I subunit zeta 2)
- COX7C (cytochrome c oxidase subunit 7C)
- CPA2 (carboxypeptidase A2)
- CREB3L1 (cAMP responsive element binding protein 3 like 1)
- CUL5 (cullin 5)
- EDA (ectodysplasin A)
- EID1 (EP300 interacting inhibitor of differentiation 1)
- EP300 (EP300 lysine acetyltransferase)
- ERG28 (ergosterol biosynthesis 28 homolog)
- ESR1 (estrogen receptor 1)
- FBLN1 (fibulin 1)
- FERMT2 (FERM domain containing kindlin 2)
- FRMPD1 (FERM and PDZ domain containing 1)
- GAPDH (glyceraldehyde-3-phosphate dehydrogenase)
- GINS3 (GINS complex subunit 3)
- GLRX (glutaredoxin)
- GNG5 (G protein subunit gamma 5)
- HNRNPH2 (heterogeneous nuclear ribonucleoprotein H2)
- IDH2 (isocitrate dehydrogenase (NADP(+)) 2)
- IL6ST (interleukin 6 cytokine family signal transducer)
- INPP5B (inositol polyphosphate-5-phosphatase B)
- ITCH (itchy E3 ubiquitin protein ligase)
- LDHA (lactate dehydrogenase A)
- LHCGR (luteinizing hormone/choriogonadotropin receptor)
- LMF2 (lipase maturation factor 2)
- MARS1 (methionyl-tRNA synthetase 1)
- MNAT1 (MNAT1 component of CDK activating kinase)
- MROH9 (maestro heat like repeat family member 9)
- MSX1 (msh homeobox 1)
- MYDGF (myeloid derived growth factor)
- NPEPL1 (aminopeptidase like 1)
- NPHP4 (nephrocystin 4)
- NPM1 (nucleophosmin 1)
- NPY (neuropeptide Y)
- NQO2 (N-ribosyldihydronicotinamide:quinone dehydrogenase 2)
- PKLR (pyruvate kinase L/R)
- PKP3 (plakophilin 3)
- PLCB3 (phospholipase C beta 3)
- PLP1 (proteolipid protein 1)
- PLS3 (plastin 3)
- PLSCR2 (phospholipid scramblase 2)
- PLXDC1 (plexin domain containing 1)
- PLXNA1 (plexin A1)
- PLXNB1 (plexin B1)
- PPP1R12B (protein phosphatase 1 regulatory subunit 12B)
- RAB11FIP2 (RAB11 family interacting protein 2)
- REEP4 (receptor accessory protein 4)
- RFX1 (regulatory factor X1)
- RIMS2 (regulating synaptic membrane exocytosis 2)
- RNASEH2A (ribonuclease H2 subunit A)
- RPA1 (replication protein A1)
- RPL18 (ribosomal protein L18)
- RREB1 (ras responsive element binding protein 1)
- SERPINB3 (serpin family B member 3)
- SLC29A1 (solute carrier family 29 member 1 (Augustine blood group))
- SLC30A10 (solute carrier family 30 member 10)
- SLC38A6 (solute carrier family 38 member 6)
- SNHG20 (small nucleolar RNA host gene 20)
- SOX11 (SRY-box transcription factor 11)
- SPINK2 (serine peptidase inhibitor Kazal type 2)
- SRPK3 (SRSF protein kinase 3)
- SYNRG (synergin gamma)
- TCF7 (transcription factor 7)
- XK (X-linked Kx blood group antigen, Kell and VPS13A binding protein)

Down-regulated or lower (43):
ADAM12, AKR1B1, ALX3, AMACR, ARHGAP33, ARHGAP35, ASMT, ATP2B3, AURKA, B4GALT4, BAZ1B, BCLAF1, BHLHE40, C2CD2L, CA4, CARMIL1, CCNB1, CCR9, CDC40, CHMP1B, CLDN7, CTBP2, DDX19A, DGCR11, DLEC1,
DSCC1, EN1, FAM149B1, FAT1, HDAC6, HEMK1, HERC6, HNRNPAB, HOMER2, JPT2, NABP1, PARP2, PHGDH, PRPF18, RTN3, SH3BP5, ZNF821, ZNF862

Gene set: CPC012 HCC515 6H-s1028-10.0
